Organism: Homo sapiens
Source: Harmonizome dataset LINCS L1000 CMAP Signatures of Differentially Expressed Genes for Small Molecules
Set type: small molecule perturbation
Association: gene-small molecule associations by differential expression of gene following small molecule perturbation
Measurement: gene expression by L1000 assay

Increased expression (88):
- BCL6 (BCL6 transcription repressor)
- TOB1 (transducer of ERBB2, 1)
- DNAJB1 (DnaJ heat shock protein family (Hsp40) member B1)
- EGR2 (early growth response 2)
- APOLD1 (apolipoprotein L domain containing 1)
- MEIS1 (Meis homeobox 1)
- 1060P11.3
- CHAC1 (ChaC glutathione specific gamma-glutamylcyclotransferase 1)
- DNAJA1 (DnaJ heat shock protein family (Hsp40) member A1)
- CSRP2 (cysteine and glycine rich protein 2)
- CCN1 (cellular communication network factor 1)
- HSPH1 (heat shock protein family H (Hsp110) member 1)
- SLC2A3 (solute carrier family 2 member 3)
- NEFM (neurofilament medium chain)
- CCNL1 (cyclin L1)
- NFIL3 (nuclear factor, interleukin 3 regulated)
- GLUL (glutamate-ammonia ligase)
- JMJD6 (jumonji domain containing 6, arginine demethylase and lysine hydroxylase)
- TBX2 (T-box transcription factor 2)
- MAFF (MAF bZIP transcription factor F)
- PTGS2 (prostaglandin-endoperoxide synthase 2)
- ADAMTS1 (ADAM metallopeptidase with thrombospondin type 1 motif 1)
- RUNX1T1 (RUNX1 partner transcriptional co-repressor 1)
- PMAIP1 (phorbol-12-myristate-13-acetate-induced protein 1)
- MECOM (MDS1 and EVI1 complex locus)
- GADD45B (growth arrest and DNA damage inducible beta)
- BAG3 (BAG cochaperone 3)
- IER5 (immediate early response 5)
- MAP3K5 (mitogen-activated protein kinase kinase kinase 5)
- CDH1 (cadherin 1)
- PAN2 (poly(A) specific ribonuclease subunit PAN2)
- NR4A2 (nuclear receptor subfamily 4 group A member 2)
- RHOB (ras homolog family member B)
- IDI1 (isopentenyl-diphosphate delta isomerase 1)
- MCL1 (MCL1 apoptosis regulator, BCL2 family member)
- MTUS1 (microtubule associated scaffold protein 1)
- DUSP2 (dual specificity phosphatase 2)
- TWIST1 (twist family bHLH transcription factor 1)
- SIK1 (salt inducible kinase 1)
- NR4A3 (nuclear receptor subfamily 4 group A member 3)
- ZFP36 (ZFP36 zinc finger CCCH-type)
- CHEK2 (checkpoint kinase 2)
- DUSP1 (dual specificity phosphatase 1)
- DNAJB4 (DnaJ heat shock protein family (Hsp40) member B4)
- CD55 (CD55 molecule (Cromer blood group))
- PHLDA1 (pleckstrin homology like domain family A member 1)
- HSPD1 (heat shock protein family D (Hsp60) member 1)
- EGR3 (early growth response 3)
- HSPA6 (heat shock protein family A (Hsp70) member 6)
- FOSB (FosB proto-oncogene, AP-1 transcription factor subunit)
- ARID4B (AT-rich interaction domain 4B)
- CDKN1B (cyclin dependent kinase inhibitor 1B)
- TFRC (transferrin receptor)
- ARID5B (AT-rich interaction domain 5B)
- TSC22D3 (TSC22 domain family member 3)
- FBLN1 (fibulin 1)
- JUNB (JunB proto-oncogene, AP-1 transcription factor subunit)
- NR4A1 (nuclear receptor subfamily 4 group A member 1)
- ID3 (inhibitor of DNA binding 3)
- FOS (Fos proto-oncogene, AP-1 transcription factor subunit)
- SLC38A2 (solute carrier family 38 member 2)
- S100P (S100 calcium binding protein P)
- IER2 (immediate early response 2)
- ABCC5 (ATP binding cassette subfamily C member 5)
- FLRT3 (fibronectin leucine rich transmembrane protein 3)
- KLF4 (KLF transcription factor 4)
- HES1 (hes family bHLH transcription factor 1)
- ZNF331 (zinc finger protein 331)
- CDKN1A (cyclin dependent kinase inhibitor 1A)
- PPP1R15A (protein phosphatase 1 regulatory subunit 15A)
- CTH (cystathionine gamma-lyase)
- GULP1 (GULP PTB domain containing engulfment adaptor 1)
- DDIT3 (DNA damage inducible transcript 3)
- CDC42BPA (CDC42 binding protein kinase alpha)
- HSPA1A (heat shock protein family A (Hsp70) member 1A)
- EGR1 (early growth response 1)
- KLF2 (KLF transcription factor 2)
- HSPB1 (heat shock protein family B (small) member 1)
- IFRD1 (interferon related developmental regulator 1)
- ID1 (inhibitor of DNA binding 1)
- HERPUD1 (homocysteine inducible ER protein with ubiquitin like domain 1)
- BTG2 (BTG anti-proliferation factor 2)
- GEM (GTP binding protein overexpressed in skeletal muscle)
- RGS4 (regulator of G protein signaling 4)
- PLPP3 (phospholipid phosphatase 3)
- ATF3 (activating transcription factor 3)
- AOPEP (aminopeptidase O (putative))
- LPAR1 (lysophosphatidic acid receptor 1)

Decreased expression (46):
ACKR3 AKAP12 ALOX5AP AZU1 BEX4 BHLHE41 CCL20 CCND2 CELF2 CFB CP CRIP1 CXCL8 DEFB1 DPP4 EIF1AY EIF5A EMP3 ENO1 FOLR1 GPX1 HLA-A HLA-B HLA-C HLA-F
HLA-G ICAM1 IFI27 LAPTM4B MN1 NT5E OPTN PDZK1IP1 PTGIS RBM3 RNASE1 RRAS2 S100A7 SLC16A3 SPP1 TF TFPI2 TMEM45A TNFAIP3 TNIP1 UCHL1

Gene set: BRD-A24396574_celastrol_HME1_3_h_1.11_um
